Gene list: CPC007 A549 24H-ncgc00182833-01-10.0
Species: Homo sapiens
Database: Enrichr library LINCS L1000 Chem Pert
Set type: genes differentially expressed after treatment with a drug or compound
Resource: https://clue.io/

Up-regulated or higher (46):
DHRS2, NUP188, CHKA, CMC2, AP1M2, CIB2, BIN1, BCL7A, DOCK6, HERC6, CEBPE, CST6, HEG1, C2CD5, ATP2C1, CASP1, SH3BP5, ABCA5, ASGR2, CALCOCO1, ADAM20, BRCA2, DEXI, NOP14-AS1, ALMS1,
DLEC1, CNPY2, GNG11, WDR26, CHMP1B, CLDN7, DMWD, PSMC6, ABCA6, DCTD, ITGA8, AKR1B1, BCKDHB, AGL, HADHB, CAV2, AMDHD2, CASP6, PRB1, FAM149B1, CYLD

Down-regulated or lower (33):
- AAGAB (alpha and gamma adaptin binding protein)
- AASS (aminoadipate-semialdehyde synthase)
- ALG12 (ALG12 alpha-1,6-mannosyltransferase)
- ANKRD2 (ankyrin repeat domain 2)
- ARID4B (AT-rich interaction domain 4B)
- BRD3OS (BRD3 opposite strand)
- BTBD3 (BTB domain containing 3)
- CHAC1 (ChaC glutathione specific gamma-glutamylcyclotransferase 1)
- CHML (CHM like Rab escort protein)
- COPS8 (COP9 signalosome subunit 8)
- CXCR4 (C-X-C motif chemokine receptor 4)
- DTNA (dystrobrevin alpha)
- GABBR2 (gamma-aminobutyric acid type B receptor subunit 2)
- GNG5 (G protein subunit gamma 5)
- HAVCR1 (hepatitis A virus cellular receptor 1)
- IKBKB (inhibitor of nuclear factor kappa B kinase subunit beta)
- INHBE (inhibin subunit beta E)
- INO80B (INO80 complex subunit B)
- IPPK (inositol-pentakisphosphate 2-kinase)
- KLHL27 (kelch like family member 27)
- MLEC (malectin)
- MOG (myelin oligodendrocyte glycoprotein)
- NRIP3 (nuclear receptor interacting protein 3)
- NRXN2 (neurexin 2)
- P2RY13 (purinergic receptor P2Y13)
- PGAM1 (phosphoglycerate mutase 1)
- PLA2G2E (phospholipase A2 group IIE)
- PPP2R5A (protein phosphatase 2 regulatory subunit B'alpha)
- PPP2R5B (protein phosphatase 2 regulatory subunit B'beta)
- TAF4 (TATA-box binding protein associated factor 4)
- TAX1BP1 (Tax1 binding protein 1)
- THAP12 (THAP domain containing 12)
- UBQLN2 (ubiquilin 2)
